Organism: Homo sapiens
Source: Enrichr library Sciplex Drug Perturbation Signatures 2025
Set type: genes differentially expressed after treatment with a drug or compound
Resource: https://jaspar.elixir.no/

Up-regulated or higher (500):
ABHD5, ABL1, ACTN1, AFTPH, AGAP3, AGO3, AHI1, AK1, AKAP10, ALG8, ANKRD26, ANO6, ANP32B, AREL1, ARFGEF1, ARHGAP21, ARHGAP24, ARHGAP6, ARID1B, ARID3A, ARID4B, ARIH1, ARL5A, ASAP1, ASCC3,
ATE1, ATF7IP2, ATG5, ATG7, ATM, ATP11C, ATP13A3, ATP7A, BABAM2, BAZ1B, BCAP31, BCAS3, BCL2L13, BCR, BICD1, BIRC6, BLM, BRAF, BRIP1, BTBD9, C2CD3, CAMKMT, CAPZA2, CCAR1, CCDC18,
CCDC32, CCDC91, CCNT2, CD44, CD47, CDC5L, CDIN1, CDK13, CDK19, CDK6, CDKAL1, CELF1, CENPP, CEP192, CEP250, CEP57L1, CEP85L, CEPT1, CERS6, CHCHD3, CHD8, CHIC2, CLASP2, CLOCK, CLYBL,
CMIP, CNKSR3, CNNM2, CNOT4, CNST, COCH, COG5, COMMD1, COP1, COQ4, COX6A1, CPEB3, CPED1, CREB1, CREB5, CRK, CRLF3, CSNK1D, CSTPP1, CTTN, CUX1, CXXC5, DAG1, DCAF17, DCAF5,
DDI2, DDIAS, DDX10, DENND4A, DENND5B, DENR, DEPDC5, DGCR2, DGCR8, DHCR24, DHRS3, DIAPH1, DIAPH3, DIP2A, DLG1, DLK1, DMD, DNAJC1, DNAJC6, DNAJC9, DOCK9, DPH6, DSCAM, DYNC1LI1, DYNLL2,
ECPAS, EGLN3, EIF3A, ELAPOR2, ELL2, ELOVL6, ELP4, EMC1, EMC3, EMSY, ENDOD1, ENOPH1, ENSA, EPB41, ERGIC2, ERP44, ERRFI1, ESCO1, ESYT2, EXOC4, EXOC5, EYS, FADS2, FAF1, FARS2,
FARSB, FBH1, FBXW7, FDPS, FGF13, FGFR1OP2, FHIT, FOXO3, FRYL, FSCN1, FUT8, GABRE, GABRG3, GALNT15, GET1, GMDS, GNB1, GNGT1, GNPTAB, GOLGA2, GOLGA4, GPHN, GSE1, GTF2IRD1, GULP1,
H2AC6, HEPH, HERC1, HERC2, HERC4, HIBADH, HIP1, HIPK2, HLCS, HNRNPF, HS2ST1, IARS1, IGF2BP1, IGF2BP2, IGF2BP3, IMMP2L, INVS, IST1, ITSN1, JARID2, KAT6B, KDM4C, KHDC4, KIF21A, KIF2C,
KLHDC10, KLHL20, KLHL22, KMT2A, KMT5B, LARS1, LCORL, LEMD3, LIMK2, LIMS1, LMLN, LMNA, LOC112694756, LOXL2, LRCH3, LRP12, LRPPRC, LRRC40, LRRC58, LTBP1, MACF1, MAD1L1, MAML2, MAN2C1, MAP2K1,
MAP3K5, MAPK8, MARCHF1, MARK2, MBNL1, MCU, MED13, MED15, MEF2C, MEIS2, MELK, METAP2, MICAL2, MICU1, MIDN, MIGA1, MIPOL1, MKLN1, MLLT10, MPC2, MPP2, MRTFA, MTHFD1, MUSK, MYO16,
MYO18B, MYO1D, MYO3B, NCAM2, NCAPG, NCOA1, NDUFV3, NEB, NEK7, NEMP1, NFATC2IP, NFATC3, NFIA, NFXL1, NLRP1, NOC2L, NSD3, NSMCE2, NSUN4, NUBPL, NUCB1, NUCB2, NUMB, NUP214, NUP35,
OGG1, OLA1, OSBPL3, OSBPL5, OSBPL8, P3H1, P4HA1, PABPC1, PACS1, PARD3, PARD3B, PCCA, PCDH9, PCSK6, PDIA3, PDPK1, PDS5A, PDSS1, PDSS2, PHACTR2, PHIP, PHTF2, PIP4K2A, PITPNB, PKN2,
PLCL1, PLD3, PLEC, PMEPA1, POLR2A, POLR3G, POTEF, POU2F1, PPARGC1B, PPIL2, PPM1B, PPP1CB, PPP1R9B, PPP2R5C, PPP3CB, PPP6R3, PRIM2, PRKAR2B, PRPF40B, PRR11, PSMA1, PSMD5, PTER, PTGES2, PTK2B,
PTPN11, PTPRA, PUM2, QTMAN, RAI14, RB1CC1, RBM33, RBM4, RBM4B, RBM5, RDH10, REDIC1, RERE, RERG, REV1, REV3L, RHOBTB3, RICTOR, RMND1, RNF130, RNF24, RNFT2, ROCK1, RORA, RPAP2,
RPL23, RPL3, RPL37, RPL8, RPLP1, RPS11, RPS3, RPS6KA3, RPS8, RPSA, RREB1, RUNX1, S100PBP, SAMD4A, SAMD8, SCAF8, SCD, SCFD1, SCMH1, SDCCAG8, SEC63, SEM1, SEPTIN6, SERPINA2, SERPINE1,
SERTAD2, SETD5, SFMBT2, SIL1, SIMC1, SIPA1L1, SLC12A2, SLC1A5, SLC25A15, SLC25A36, SLC2A3, SLC35F5, SLC38A2, SLC38A5, SLC6A8, SMAD5, SMARCB1, SMG1, SND1, SNX1, SNX14, SNX25, SNX4, SNX9, SPAG9,
SPNS1, SREBF1, SRPK1, SRSF7, SSBP2, SSBP3, SSH2, SSR2, ST8SIA6, STK24, STON2, STRN, STRN3, STX8, STYXL1, SUPT3H, TACC1, TAGLN2, TANK, TBC1D22A, TBCK, TCF20, TEAD1, TES, TEX10,
TFCP2, TFPI, THRB, TIMP1, TLN1, TMCC1, TMCO1, TMEM184C, TMEM38B, TMX3, TNIK, TNRC6B, TP63, TPD52L1, TRAM1, TRAPPC12, TRAPPC9, TRIM33, TRIM44, TRIP11, TRPC4AP, TRPM3, TRPS1, TSEN2, TUSC3,
TUT4, TXNDC16, TYW1, U2SURP, UBA2, UBE2D3, UBE2E1, UBE2G1, UBE2H, UBE3C, UBR5, UBXN4, URB1, USP20, VAPA, VAV1, VGLL4, VPS41, VWA8, WASHC5, WDFY3, WDR47, XIAP, XKR3, XPO6,
XPO7, XRRA1, XXYLT1, YWHAE, ZBTB4, ZC3H8, ZCCHC7, ZEB2, ZER1, ZFAND6, ZFP36L1, ZFP64, ZFPM2, ZFR, ZHX3, ZKSCAN1, ZMYM4, ZMYND8, ZNF148, ZNF440, ZNF586, ZNF638, ZNF655, ZNRF2, ZRANB3

Down-regulated or lower (498):
GART, NUDC, DIP2B, RNASE12, CAPRIN1, TAF1D, ABCF1, ILRUN, RAB11FIP3, CLASP1, ARL15, MRPS27, GK5, PTPRB, MPV17, SLC25A37, LCOR, PHAF1, ANKRD17, DOT1L, OGDH, FAM120B, SEC13, TNKS, NOP2,
ANAPC5, CCDC137, NAA35, SFSWAP, TPM3, ABI1, RRAS2, SLC3A2, CDK7, DNAJC5, KHDRBS1, AVL9, VPS53, DHX34, CNTNAP2, PRPF6, SBNO2, ANKRD13A, AIG1, RNASE1, KDM5A, AGAP1, NPM1, PSMA5, RIPOR3,
SPC25, CBFA2T3, KPNB1, GTF2H1, CDC14A, DYNC1I2, DYNC1LI2, HBE1, ALDH1A2, CENPE, PHC3, SORT1, NDUFS4, LINS1, HSP90B1, KIAA0232, RUFY1, PDIA5, NF1, SLC39A11, SACK1A, KDM1B, CLIP1, DLGAP3, KTN1,
KIF14, MTHFR, KIF4A, UROD, HBS1L, KNL1, POLR3A, SMARCAD1, MARK3, PPME1, TPX2, MSI2, HIVEP1, LSG1, MRPL48, HECTD4, RPL27A, ZDHHC17, PGPEP1, VCL, PARVB, YARS1, COX5A, HNRNPC, NCOR1,
TAF3, GALNT2, ANKIB1, DDX17, MAN1A2, CRKL, NR2F6, ABCC4, RNF111, APLP2, KAT6A, ZZZ3, NAMPT, TOP3A, EIF2B3, PRKCB, DEAF1, WSB1, GAK, DHDDS, PREPL, PHGDH, RNF168, ECHDC1, APRT,
EIF5AL1, WDR27, RAB7A, DHCR7, DST, ANK1, TFDP2, USP33, CS, TPST2, AKAP8L, POMP, TRAP1, DHX9, CENPC, AKIRIN2, RBBP4, ACOD1, KIFC3, AAK1, PRRC2C, CR1L, GPC5, EIF3I, MAP1B,
EZR, NIBAN1, CALU, MOB3B, XPR1, NAPG, FRRS1, ELOVL5, TMEM181, NOLC1, MCL1, RABGGTB, ALKBH5, HSPD1, OPA3, KIF13A, MFN2, AFG3L2, NUSAP1, KLF1, HOXB3, WNK1, TAFA2, DAND5, BCOR,
DGLUCY, LDLR, E2F3, SULF2, RAB1A, RPL6, TPR, AEBP2, PRRC2A, YAF2, AARS1, NOL9, IGSF1, RPL4, ZZEF1, RPL36, TASOR2, TTC27, LRIF1, USP4, HBG1, GOLGA3, SSR1, COMMD10, TTF2,
SLAIN2, RAD9A, STAT5A, ZBTB7A, JUP, LARP4, DFFA, CHD4, SBF2, RPL7, ZNF609, PLCB1, SLC7A11, PPARD, CCDC7, TASOR, ZFP91, CYSTM1, CCNF, RPF2, RPS18, RPL32, ATG13, POLG2, ANKRD11,
TRIR, TPGS2, TIAM2, ZNF207, PHB1, ACSS2, AP3B1, RELN, INIP, SNX2, DNM2, RPL18, PHF3, ESRRB, SERPINB6, KIF11, POLR1B, TCF25, PHACTR4, GPBP1L1, DPP9, EXOC6, KSR1, CPPED1, CCT2,
CHST11, USP48, CAPN2, CDC42SE2, CTSC, CDK12, MPHOSPH9, TMC6, YTHDC2, CCDC57, NPLOC4, MYH9, ECI1, TNFRSF10A, RPL29, HNRNPA2B1, RILPL1, CARD11, RMND5B, NACA, DPP3, RPS15, SFPQ, SLC16A1, QRICH1,
TAOK3, CLIC1, RSRC2, ATAD2B, AGPAT3, GLYR1, USP24, ZDHHC14, ZNF106, PRDX3, SFTPA2, GLB1, ABL2, CYRIB, TOMM20, UROS, DENND1A, AZIN1, TGFB1, PRELID2, USP32, TUBA1C, PRKRIP1, H3-3B, KCTD11,
MYL6, EVL, ASPM, CADM2, TET1, SMC1A, TMPO, SCARB1, ZNRF1, AK2, CLTA, FAM222B, SERBP1, MARCHF6, NR2F2, ENO1, GTPBP10, PCBP2, TUBB, SLC25A33, SUPT6H, VARS1, STAT5B, TUBB4B, FBXL5,
NFYC, NCOA3, CNOT10, DUSP16, UQCRH, RABGAP1L, GSTK1, RYBP, YWHAB, TOX4, YES1, RPL22, GAB2, NCOA4, PLOD1, ADAM17, XRCC2, ATP6V0A1, ANK3, SCG3, NAA15, PPP2R1B, AMBRA1, PHF20, HLTF,
CRADD, RPS27, NRDC, DCHS2, DCAF6, PNPT1, ADCY7, PRDM10, PPA1, NSD1, VEZT, SCAND3, JMJD1C, HBG2, GDI2, PRPF40A, SPOP, SEL1L3, KRT8, UNKL, ADSS2, RPS6KA2, ATP5F1C, DNMT1, MKI67,
SCN9A, WAC, PIK3CA, SLC39A3, SGMS1, RPL38, KDELR1, HSPA4, KDM1A, OIP5, AURKA, NMU, GAPDH, MCM4, JAK1, SREK1, PDE3B, GRIPAP1, NKTR, EIF4G1, NVL, NAA50, RBM15, SRSF4, RRP1B,
MLEC, KIAA1328, RNASE3, CBX5, HNRNPU, BRCA1, ENOX2, SF3A3, WIPI2, STXBP5, RAP1B, WARS1, SMARCA4, PIF1, RPS24, UBXN2A, RPS6KC1, TENM1, HP1BP3, CDC42BPA, CHLSN, NRBP1, KLHL8, KEL, ZNF611,
PTPRJ, VOPP1, RFX3, PPIG, INTS4, SELENOF, TOMM70, ESYT1, ANO10, SLC20A2, CWF19L2, IBTK, IPO5, FGD6, HDAC1, ATP2B4, TNPO2, NUFIP2, LRBA, UBR2, CSDE1, KIF20B, RHAG, VPS13A, USP40,
NAA25, ETF1, PHTF1, CHD7, BMP2K, ZNF318, RPL23A, XPOT, FAM13B, PKIB, BLTP1, SMIM44, KIF3B, ZBTB11, SELENOI, TNPO1, MTCH2, AIRIM, GYPE, NMRAL1, SPG11, GPATCH4, CSE1L, CHORDC1, WWOX,
SUGP2, DOCK8, PDCD6IP, RNF4, PKM, TENT2, MCM8, NUP107, CEP85, FOXK1, PARP1, ANKRD13C, RPL9, GOLM2, AP2B1, KMT2E, ST6GAL1, UBTF, TRIM24, WDR1, MYB, RBM39, SLC6A6

Gene list: K562 AMG-900 10NM 24H
